# CPC006 TYKNU 6H-BRD-K43620258-80.0

Organism: Homo sapiens
Source: Enrichr library LINCS L1000 Chem Pert
Set type: genes differentially expressed after treatment with a drug or compound
Resource: https://clue.io/

Up-regulated or higher (82):
- ADAMTS8 (ADAM metallopeptidase with thrombospondin type 1 motif 8)
- ADH5 (alcohol dehydrogenase 5 (class III), chi polypeptide)
- ADRB3 (adrenoceptor beta 3)
- AGER (advanced glycosylation end-product specific receptor)
- AKAP13 (A-kinase anchoring protein 13)
- ALG8 (ALG8 alpha-1,3-glucosyltransferase)
- ALOX5AP (arachidonate 5-lipoxygenase activating protein)
- APMAP (adipocyte plasma membrane associated protein)
- ARHGAP26 (Rho GTPase activating protein 26)
- ARHGAP33 (Rho GTPase activating protein 33)
- ARHGAP35 (Rho GTPase activating protein 35)
- ARIH1 (ariadne RBR E3 ubiquitin protein ligase 1)
- ATOSB (atos homolog B)
- ATP6V0A1 (ATPase H+ transporting V0 subunit a1)
- ATXN2L (ataxin 2 like)
- C5 (complement C5)
- CACNG5 (calcium voltage-gated channel auxiliary subunit gamma 5)
- CD44 (CD44 molecule (IN blood group))
- CDC14B (cell division cycle 14B)
- CDH6 (cadherin 6)
- CENPN (centromere protein N)
- CEP72 (centrosomal protein 72)
- CGA (glycoprotein hormones, alpha polypeptide)
- CLDN15 (claudin 15)
- COCH (cochlin)
- COPZ2 (coat protein complex I subunit zeta 2)
- CXCR4 (C-X-C motif chemokine receptor 4)
- CYP51A1 (cytochrome P450 family 51 subfamily A member 1)
- DCAF11 (DDB1 and CUL4 associated factor 11)
- DDX4 (DEAD-box helicase 4)
- DIMT1 (DIM1 rRNA methyltransferase and ribosome maturation factor)
- DLEC1 (DLEC1 cilia and flagella associated protein)
- DMWD (DM1 locus, WD repeat containing)
- DNAH6 (dynein axonemal heavy chain 6)
- DTL (denticleless E3 ubiquitin protein ligase adapter)
- DTNA (dystrobrevin alpha)
- EMG1 (EMG1 N1-specific pseudouridine methyltransferase)
- EN1 (engrailed homeobox 1)
- ENPP1 (ectonucleotide pyrophosphatase/phosphodiesterase 1)
- EPHX2 (epoxide hydrolase 2)
- EPOR (erythropoietin receptor)
- GABBR2 (gamma-aminobutyric acid type B receptor subunit 2)
- GNAI3 (G protein subunit alpha i3)
- HAVCR1 (hepatitis A virus cellular receptor 1)
- HSPH1 (heat shock protein family H (Hsp110) member 1)
- HUNK (hormonally up-regulated Neu-associated kinase)
- HUS1 (HUS1 checkpoint clamp component)
- INF2 (inverted formin 2)
- ING1 (inhibitor of growth family member 1)
- ITGA2B (integrin subunit alpha 2b)
- ITGA5 (integrin subunit alpha 5)
- LILRB3 (leukocyte immunoglobulin like receptor B3)
- NEU2 (neuraminidase 2)
- NOX4 (NADPH oxidase 4)
- NPEPL1 (aminopeptidase like 1)
- NPR2 (natriuretic peptide receptor 2)
- NPRL3 (NPR3 like, GATOR1 complex subunit)
- NPY (neuropeptide Y)
- NR0B1 (nuclear receptor subfamily 0 group B member 1)
- NR0B2 (nuclear receptor subfamily 0 group B member 2)
- PATJ (PATJ crumbs cell polarity complex component)
- PDE4DIP (phosphodiesterase 4D interacting protein)
- PHGDH (phosphoglycerate dehydrogenase)
- PLXDC1 (plexin domain containing 1)
- POU3F2 (POU class 3 homeobox 2)
- PPFIBP2 (PPFIB scaffold protein 2)
- PPIA (peptidylprolyl isomerase A)
- PTK2B (protein tyrosine kinase 2 beta)
- QKI (QKI, KH domain containing RNA binding)
- REEP4 (receptor accessory protein 4)
- RPA1 (replication protein A1)
- RREB1 (ras responsive element binding protein 1)
- SHTN1 (shootin 1)
- SLC14A2 (solute carrier family 14 member 2)
- SULT1E1 (sulfotransferase family 1E member 1)
- TM4SF1 (transmembrane 4 L six family member 1)
- TM6SF1 (transmembrane 6 superfamily member 1)
- UBAP2L (ubiquitin associated protein 2 like)
- UTP14A (UTP14A small subunit processome component)
- VEGFA (vascular endothelial growth factor A)
- WASHC3 (WASH complex subunit 3)
- ZNF33B (zinc finger protein 33B)

Down-regulated or lower (74):
- ACO2 (aconitase 2)
- ACYP2 (acylphosphatase 2)
- ADAM22 (ADAM metallopeptidase domain 22)
- ADAM23 (ADAM metallopeptidase domain 23)
- ADAM3A (ADAM metallopeptidase domain 3A (pseudogene))
- ADAMTS9 (ADAM metallopeptidase with thrombospondin type 1 motif 9)
- ADM (adrenomedullin)
- ADRA1A (adrenoceptor alpha 1A)
- AGL (amylo-alpha-1,6-glucosidase and 4-alpha-glucanotransferase)
- AHNAK (AHNAK nucleoprotein)
- AIMP2 (aminoacyl tRNA synthetase complex interacting multifunctional protein 2)
- AOX1 (aldehyde oxidase 1)
- AP2B1 (adaptor related protein complex 2 subunit beta 1)
- AP5S1 (adaptor related protein complex 5 subunit sigma 1)
- AQP1 (aquaporin 1 (Colton blood group))
- ARHGAP25 (Rho GTPase activating protein 25)
- ARID4B (AT-rich interaction domain 4B)
- ARMH3 (armadillo like helical domain containing 3)
- ASAP3 (ArfGAP with SH3 domain, ankyrin repeat and PH domain 3)
- ASB1 (ankyrin repeat and SOCS box containing 1)
- ASGR2 (asialoglycoprotein receptor 2)
- ATXN7L1 (ataxin 7 like 1)
- C2 (complement C2)
- CACNB1 (calcium voltage-gated channel auxiliary subunit beta 1)
- CALR (calreticulin)
- CAPN1 (calpain 1)
- CASP2 (caspase 2)
- CASP7 (caspase 7)
- CBX8 (chromobox 8)
- CCDC81 (coiled-coil domain containing 81)
- CCL5 (C-C motif chemokine ligand 5)
- CCT3 (chaperonin containing TCP1 subunit 3)
- CD68 (CD68 molecule)
- CHIC2 (cysteine rich hydrophobic domain 2)
- CMA1 (chymase 1)
- CNOT4 (CCR4-NOT transcription complex subunit 4)
- COG7 (component of oligomeric golgi complex 7)
- CSTF1 (cleavage stimulation factor subunit 1)
- CYBB (cytochrome b-245 beta chain)
- DEPDC5 (DEP domain containing 5, GATOR1 subcomplex subunit)
- DHRS2 (dehydrogenase/reductase 2)
- DKC1 (dyskerin pseudouridine synthase 1)
- DNAI2 (dynein axonemal intermediate chain 2)
- EHMT1 (euchromatic histone lysine methyltransferase 1)
- ELP5 (elongator acetyltransferase complex subunit 5)
- EPHA3 (EPH receptor A3)
- EPRS1 (glutamyl-prolyl-tRNA synthetase 1)
- FAHD2A (fumarylacetoacetate hydrolase domain containing 2A)
- FAM149A (family with sequence similarity 149 member A)
- FDFT1 (farnesyl-diphosphate farnesyltransferase 1)
- FOXG1 (forkhead box G1)
- FXYD5 (FXYD domain containing ion transport regulator 5)
- GPR85 (G protein-coupled receptor 85)
- GRIN1 (glutamate ionotropic receptor NMDA type subunit 1)
- H1-6 (H1.6 linker histone, cluster member)
- IKBKB (inhibitor of nuclear factor kappa B kinase subunit beta)
- KDSR (3-ketodihydrosphingosine reductase)
- KPLCE (KPRP N-terminal and LCE C-terminal like protein)
- KYAT3 (kynurenine aminotransferase 3)
- LINC00574 (long independently transcribed non-coding RNA 574)
- LINC01565 (long independently transcribed non-coding RNA 1565)
- MMP2 (matrix metallopeptidase 2)
- NFIL3 (nuclear factor, interleukin 3 regulated)
- NGRN (neugrin, neurite outgrowth associated)
- SATB1 (SATB homeobox 1)
- SCP2 (sterol carrier protein 2)
- STAT5B (signal transducer and activator of transcription 5B)
- TCAF1 (TRPM8 channel associated factor 1)
- WDTC1 (WD and tetratricopeptide repeats 1)
- YJU2 (YJU2 splicing factor homolog)
- ZNF821 (zinc finger protein 821)
- ZNF83 (zinc finger protein 83)
- ZNF862 (zinc finger protein 862)
- ZNF91 (zinc finger protein 91)
